Gene set: MIR122 Antisense Inhibition mouse GSE3603 sample 786
Species: Mus musculus
Database: Enrichr library Gene Perturbations from GEO
Study: GSE3603
Set type: genes differentially expressed after knockdown, knockout, mutation or overexpression of the named gene
Resource: http://www.ncbi.nlm.nih.gov/geo/

Up-regulated or higher (174):
1810019D21Rik, Abhd14b, Acaa1b, Actg1, Adh4, Agl, Ahsg, Akr1a1, Akr1c6, Alas1, Alb, Aldoart1, Ang, Angptl8, Apoa1, Apoa2, Arf3, Atp5if1, B3gnt8, BC037156, BC048546, Bcl7c, Bhmt, Bnip3, Btbd7,
C1s1, C230062I16Rik, Cda, Cdo1, Cep85, Ces2e, Ces3a, Chchd10, Chmp2a, Cmas, Col6a2, Ctbp2, Ctdsp2, Cyb5a, Cyp17a1, Cyp1a2, Cyp2a5, Cyp2c23, Cyp2c54, Cyp2d10, Cyp2d26, Cyp2e1, Cyp3a13, Cyp4f15, Cyp4v3,
D11Ertd717e, D4Ertd264e, Dbp, Ddx17, Dnaja1, Dram2, Dynlt1b, Eci2, Elob, Errfi1, F5, Fabp1, Fam149a, Fem1c, Fgb, Fgl1, Gars1, Gc, Gbp7, Gcgr, Gde1, Ghitm, Glud1, Glul, Gm10768,
Gnmt, Gns, Gpi1, Gstm4, Gstp2, H2-Q10, Hamp2, Hbb-bt, Hjv, Hsd17b6, Hsd3b2, Hsd3b5, Hsp90ab1, Idh3g, Ifitm3, Igfbp7, Immt, Iqgap2, Itih3, Bri3, Klf9, Klhl9, Krt18, L3mbtl2, Lce3f,
Ldha, Lgals3bp, LOC100048884, Man2a1, Mat1a, Mepce, Midn, Mug3-ps, Nacc1, Neat1, Nfe2l3, Nob1, Noct, Hrg, Nudt7, Oaz1, Or52w1, Osbpl1a, Ost4, Pah, Pbld2, Pde4c, Pnp, Rbp4, Ppp1ca,
Ppp1cc, Ppp2ca, Ppp2r5a, Psmb1, Psmd4, Pxmp4, Rab14, Rgn, Rnase4, Rpl22, Rpl30, Rpl32, Rplp0, Rps9, Saa4, Sec14l4, Selenop, Serpina1b, Serpina1d, Serpina3k, Skp1, Slc22a23, Slco1b2, Snx33, Sod1,
Sqstm1, St3gal5, Sumo1, Susd6, Svip, Tmem134, Tmem147, Tmem176a, Tmem214, Tmem41b, Tmt1a2, Tns2, Trim60, Trp53inp2, Tsc22d1, Tsfm, Ttr, Tubb4b, Txnl1, Ubxn4, Ugp2, Ugt3a2, Uox, Vps29

Down-regulated or lower (426):
Ephx1, Cox6c, Rpl36a, Rpl37, Ndufa13, Lrg1, Eef1g, Polr2m, Gm5424, Serpina1c, Echdc2, Mcfd2, Apoa5, Gm11517, Gstt1, 1810008I18Rik, Uqcrfs1, Cox4i1, Ctsz, Ropn1l, Mlf2, Fh1, Vwa7, Sc5d, Elovl6,
Me1, Hebp1, Kng2, Pecr, Tfr2, Rdh7, Rpl7, Sec61b, Pgm2l1, Ndufa9, Rab2a, Acadvl, Rpl19, Hsd3b7, Ftl1, C8b, Cfi, Rida, Hsd11b1, Glo1, Ugt2b5, Acox1, Scn11a, Emc2, Pex7,
Atp5mc3, Rps15, Cyp2d34, Mocs2, Etnppl, Mbl2, Atp5f1b, Acaa2, Ndufs6, Hc, Ces2a, Mup5, Pon1, Map1lc3a, Gls2, Lgals9, Rps10, Nr1d1, Psen2, Upb1, Rpl23, Cox5b, Prdx5, Pmvk, Elovl5,
Hyi, Mtch2, Hpse, Aqp8, Uqcr11, BC002163, Hagh, Txn1, Carhsp1, Samm50, Tmem176b, Ppia, Rps18, Pon2, Atp5pb, Cyp4a12a, Ndrg2, Gnasas1, Apoe, Cox6b1, Tst, Snrpa, Dcxr, Ttc36, Cyp3a11,
Slc27a5, Immp1l, Repin1, Trub2, Mup17, Cluh, Ilrun, 1110019B22Rik, Atp5f1d, Zfp593os, Sdcbp, Serpinc1, Tfpi2, Cyc1, Rarres2, Serpina1a, Tomm20, Agpat3, Pabpc1, Cpn1, Asgr2, Got2, Hspd1, Pyurf, Ndufa10,
Fga, Cox7a2, Lamtor4, Cope, Atp5mf, Gamt, Ran, Cyp2c70, Cyp7b1, Ndufa7, Rpl8, Or6c216, Ndufa1, Pgk1, Rpl11, Taok1, Atp5po, Hal, Eef1d, Gpt, Gldc, Ufc1, Nmrk1, Inmt, Mrpl2,
Ndufa6, Sfswap, Adhfe1, Serping1, Anapc13, H2-D1, Decr1, Ebpl, Nat8f4, Usf1, Ndufb11, Rpl27a, Cyp3a25, Itm2b, Yrdc, Ccl9, Gcdh, Ndufb9, H2ac18, Igfbp2, Pmpcb, Clu, Hgd, F12, Tuba4a,
Mgst1, Akr1c12, Apeh, Hao1, Gpx1, Hdlbp, Ctdsp1, Lamp1, Prdx1, Gsto1, Pgam1, Phyh, Amacr, Tmem181c-ps, Selenok, Slco1a1, Sord, Rab5if, Apoc4, AU019823, Sqor, Acad11, Serf2, Aass, Bst2,
Prdx6, P4hb, Etfb, Selenbp1, A830049F12Rik, Baat, Sephs2, Mettl26, Fam120a, Dbi, Rpl37a, Tnrc6c, Sar1b, Arhgap29, Orm1, Ifi27, Cd302, Apom, Cat, Cfl2, Glyat, Hsd17b10, Serpinb1c, Elovl3, Prdx2,
Fkbp2, Apoc1, Ugt2a3, Fxyd1, Pzp2, Gm5523, Fn1, Proc, Inhca, Cox7c, Pemt, Arg1, H2-T23, Mup4, Trappc5, Cyp8b1, Pdcd5, Atraid, Hspa9, Nme2, Cd74, Cyp2j5, Rps21, Kdelr2, Idh3b,
Pxmp2, Rps19, Haao, Psmd6, Pink1, Aifm1, Myh9, Eno1, Etfa, Erbb3, Tor2a, Spop, Gsta3, Erh, Ak2, Aldh2, Jund, Cpq, Hpd, Hsd3b3, Ndufv1, Sirt2, Ftcd, Tubb2a, Rps5,
Pdcd6, Rpl13, Fgg, Trf, Dhrs7, Fdx1, Gsta1, Bloc1s1, Lamp2, Tdo2, Ca3, Fbp1, Ambp, Mrps24, Vkorc1, Actb, Mtarc1, Ccdc184, Ywhaq, Rps27, Cdip1, Gstm1, C4bp, Hpx, Paox,
Spns2, Gsta4, Saraf, Rack1, Hsd17b8, Ly6e, Pygl, C3, Acacb, Mt1, Ndufc1, Lap3, C9, Nr0b2, Cox6a1, Csn1s2a, Cyp2c40, Shb, Grhpr, H2bc7, Acss2, Rpl36, Fth1, Ndufa3, Pfn1,
Tm7sf2, Aldob, Amy1, Plin2, BC038331, Coa5, Atp5pf, Depp1, Sardh, Ifitm2, Otc, Rps3, Aldh1a7, Slc27a2, Itih2, Ndufv2, C8a, Hnrnpa2b1, Abcb11, Scp2, Slc25a5, Atp5me, Asl, Bckdhb, Rpl12,
Akip1, Mrpl18, Cxcl17, Cisd1, Aldh1l1, Rpl3, Cox5a, Col18a1, Gpt2, BC024386, Rpl35a, Atp5mc1, Rpl6, Rps16, Rps29, Hp, Pdia3, Tmbim6, Aldh1a1, Ndufb5, Ces3b, Azgp1, Crot, Pgrmc1, Stard10,
Gstm6, Chchd2, Ces1d, Cfhr1, Rtbdn, Uqcrb, Ndufa8, Rpl10a, Urah, Ceacam1, Mug1, Rps4x, B2m, Gcsh, Acadl, F10, Sult1a1, Fdps, Rpl27, Keg1, Nadk, Klkb1, H3f3b, Ephx2, Aldh7a1,
Mrpl30, Ddt, Sds, Srp9, Comt, Nudt19, Retsat, Cox7b, Ndufc2, Mdh1, Fah, Cox8a, Tmed10, Bphl, Rps11, Hint1, Ebp, Gm4952, Sdhb, Cars2, Rps26, Etfdh, Pnpo, Gm3822, Ndufv3,
Psmb4
